Organism: Rattus norvegicus
Source: Enrichr library DrugMatrix
Set type: genes differentially expressed in rat or human cells and tissues after a compound
Resource: https://ntp.niehs.nih.gov/drugmatrix/

Up-regulated or higher (279):
Nlgn2 Tnfsf12 C3 Mfsd2a Hadhb Cisd1 Emc3 Rpl12 Marchf6 C9 Tat Gspt1 Thada Spp2 Cdo1 Myh9 Furin Cebpd Fetub Rps20 Btg2 Sephs2 Hrg Atp6ap2 Babam2
Nudt4 Fh Gckr Masp1 Cdk11bl1 Psmd9 Ldha Polg2 Ube2b Nherf1 Tsc22d3 Cd14 Rps10 Hspa8 Slc25a3 Gpat4 Avpr1a Tyrobp Itih4 Cyp3a23-3a1 Cdkn1a Dexi Rad23b Lrp11 Prkar2a
Anapc2 Crot Pxmp4 Eif4a1 Plg Klf9 Nedd4 Adtrp Eef1b2 Pck1 Cyp1a1 LOC690257 Rpl39 Rps19 Pigu Cyp2c22 Ppp1r3c Cela1 Pfkfb1 Cd302 Plec Fkbp5 Cxhxorf38 Rpl18 Srm
Lurap1l C4bpa Timm13 Hspa5 Mrps5 Nqo1 Tmed2 Srsf11 Stard10 RGD1563521 Mgat2 Fgb Myo1b S100a9 Tmem14c Fmo3 Ehhadh Tacr1 Ivns1abp Slc37a4 Eif2s1 Retreg1 Serpina3n Ccdc86 Tfrc
Smpd1 Sds Tgoln2 Plau Cycs Slco2b1 Tsku Eci3 Nifk Cyb5a Rpl10 Cyp17a1 Tln2 Dohh Cept1 Cxcl1 Rbm39 Hspe1 Serpina3m Gls2 Plrg1 Cp Cldn3 Mpnd G3bp2
Hmox1 Dcxr Psma5 Rpl10a Pbld1 Pgrmc1 Slc38a2 Stap2 Lrpprc Rps15 Reep6 Lsm5 Rdh16 Eef2 Ube2g2 Gsta2 Pnpla2 Atp5po Itih3 Insig2 Rbis Sec23b Acox1 Raly Manf
Itpa Orm1 Gdf15 F5 Atp5pb Zfp354a Stat3 Ethe1 Il6r Lrg1 A2m Akr1c14 LOC679725 Hacl1 Dgat2 Serpina11 Rps3a Vdac2 Azgp1 Pttg1ip Sdhd Srd5a1 Psmc2 Kdelr1 Pgk1
Hp RGD1564906 Urah Htra1 Gamt Esd Pnp Tmed7 Cyp1a2 Mat1a Serpina3c Rapgef4 Cox7b Phb2 Slc2a2 Rsl1d1 Atp1b1 Ca3 Rcl1 Atp5mf Nr0b2 Nr1i2 Baat Fbp1 Nob1
Apoa5 Glod5 Pah Col18a1 Pkdcc Gne Cyp3a18 Bzw1 Gar1 Cd3d Herpud1 Uso1 Rnf139 Rida Atp5mc1 Agt Rraga Zfp189 Wbp1l Gck Rps6 Clpx Lcn2 Shmt2 Rarres2
Cib1 Ninj1 Scp2 Depp1 Ndufa5 Slc38a3 Ndufb5 Popdc2 Ndufb10 Sec22b Cdc42ep4 Gnmt C17h6orf62-ps1 Vmp1 Ibsp Ahcy Serping1 C1qbp Glul Fmo5 Srsf5 Bpnt1 Psma6 Havcr1 Rpsa
Rpl23 Gadd45a Asic3 Apoa1 Clec4f Enc1 Uox Lrpap1 Sult1a1 Ppcs UGT1A6 Ctsl Pip5k1c Atp5mc3 Vkorc1 Hsd17b12 Uqcrh Tmub1 Aspg Acads Nptxr Eif2s2 Ghdc Abca8a Tm4sf4
Zfp36 RGD1565889 Vamp4 Egfr

Down-regulated or lower (321):
Copb2 Dpys Cyp2f4 Tspan31 Apcs Cxcl12 Ltbp4 Mrpl28 Vegfa Dhrs1 Akap4 Amfr Gars1 Lcat Fads1 Pxmp2 Creg1 Nudt21 Haao Hhex Sccpdh Erp29 Rnf5 Perp G0s2
Enpep Cideb Nap1l4 Fbxo9 Stbd1 Pemt Tmem205 Sc5d Pgap2 Nme3 Acox2 Phlda3 Adra2b Gemin6 Pld2 Rxrg CES5 Smagp HSD3B Pabir1 Qprt Id3 Bsg Apoe Hmga2
F10 Cbr4 Ndufb11 Cdh1 Nsdhl Nudt16 Stradb Gc Slc22a1 Rbm8a LOC120102456 Wbp2 Btf3 Pts Rnls Prodh2 Gsr Pecr Rcbtb2 Arhgef19 Rack1 Ei24 Serpina10 Ctdsp1 Dnpep
Mmp2 LOC120101643 Lhpp Cope Akr7a3 Cmbl Gucy1b2 Tram1 Cd74 Tardbp Tst Cnppd1 Adh4 Atp6v1c1 Gclm Hmgcs1 Tmem50a Apoc1 Mtarc2 Erlin1 Nipsnap3a Isca2 Maob Mcee Ces1c
Kcna2 Shfl Fabp7 Psme1 Ebp Nr1h4 Comt RGD1565157 Hsd17b6 Cpn1 Prph Rrp7a Hsd17b2 Polr2i LOC302085 Jade1 Hadh Prdx4 S100a16 Tpt1 Stmp1 Luc7l2 Etfb Gstm1 Gsta3 Nudt7
Retsat Ndel1 Tmbim6 Fbxw5 Snrnp27 C13h1orf115 Anapc11 Ssna1 Naxd P4hb Proc Exosc4 Ugp2 Gbe1 Fdft1 Mvd Tnf Prdx2 Fzd5 Sar1b Plpp3 Ldhal1 Rnf19a Acly Cyp7a1
Urod Ptgr1 Use1 C1h19orf12 Ddc Itm2c Otc Rpl6 Ctsf Pmvk Pex19 Banf1 C4bpb Apoa2 Cnn3 Acsl1 Mgst1 Bckdhb Tmem218 Adora3 Nrep S100b Bkgd Slc25a30 Cisd3
Dnase1l3 G6pc1 Lyplal1 Cxxc5 Grhpr Iah1 Xylb Inhbe Kat2b Oaf Ctsh Chmp5 Rps17 Cd1d1 Cpt1a Thap3 Map2k5 Acaa2 Fth1 Mgmt Calm3 Kank1 Qki Degs1 Fkbp11
Fahd1 Nit2 Sdf4 Zfp36l1 Nr1h3 Slc40a1 Serpind1 Psma1 Fcgrt Pyroxd2 Tubb4b Tbca Adh1c Larp7 Pklr Cth Cpb2 Rbks Akr1a1 Tmem147 Nedd8 Cavin3 Gstt3 Mbl1 Cyp2a2
Acp2 Rnf10 Echdc2 Ak3 Tmem150a Atp5mc2 Sert1 Idi1 Secisbp2l Mst1 Msrb1 Atp5f1c Cyp2c11 Sod1 Tsen34 Ppa1 Pdia4 Alb Khk Trappc1 Tmt1a Slpi Tgm2 Prkd3 Abhd14b
Osgin1 Npc2 Ephx2 Foxa2 Lias Ndufs7 Id2 Ankrd46 Rpl32 Pigr Pgap6 Usp3 Cdc42 Grn Txnip Tmem176a Pdia3 Slc22a7 Alad Msmo1 Rdh7 St3gal6 Sdhb Adipor2 Vtn
Slc16a1 Adi1 Aldh3a2 Bri3 Dab2ip Gk Ugt2b15 Smad5 Rps11 Stac3 Yipf1 Hprt1 Araf Hnrnpm Dhrs3 Acsl4 Sult1e1 Rps8 Amacr Cyp2c6 Slc7a9 Mrps23 Nfib Mgat4b Rbp1
Rnase4 Slc25a25 Pkig Manba RT1-Da Cyp51 Pon1 Fabp1 Csad Mif Dusp2 Mtarc1 Cyp2e1 Ebpl Atp5f1a Hao2 Lamp2 Wfdc2 Acaa1b Psma4

Gene list: Sulindac-132 mg/kg in Corn Oil-Rat-Liver-0.25d
